Gene list: MGS692 Murine age2mo heart Cmah KO v WT GSE16438
Species: Mus musculus
Database: Enrichr library SysMyo Muscle Gene Sets
Study: GSE16438
Set type: genes differentially expressed in disease samples or models against controls
Resource: http://sys-myo.rhcloud.com/

Down-regulated or lower (140):
1110002L01Rik, 1700066J03Rik, 2810428J06Rik, 2810433D01Rik, 9030619P08Rik, 9430053O09Rik, Ada, Akr1c19, Akr1e1, Akt3, Aspn, Atf4, Atp8b4, BC028528, Bmper, Ca4, Cald1, Ccl3, Ccn4, Ccnyl1, Cct4, Cd207, Chd9, Cldn5, Clec4f,
Cop1, Coro2b, Ctla2a, Cxcl1, Cyp2r1, Dcp2, Dhx32, Dmc1, Dmkn, Eif2ak2, Eif4ebp2, Emcn, Eml4, Enpp6, Ephb4, Ereg, F8, Fam89a, Fgf6, Fpgt, Fxyd3, Galnt3, Gdf15, Gfod1, Ggta1,
Gm13483, Gm16740, Gm20045, Gm26641, Gm37986, Gm43379, Gm527, Gnb4, Gng11, Grpel2, Gsta2, H1f8, Has2, Hnrnpll, Hoga1, Hsd11b1, Ikbke, Il34, Itga4, Kctd12b, Kctd15, Khdrbs2, Klrd1, Lacc1, Lats1,
Lgals9, Lipo1, Mapk8, Mindy2, Mllt11, Mmp3, Morc3, Mphosph6, Mterf3, Nckap1l, Nepn, Nfkbiz, Nme7, Nmrk2, Myc, Nppb, Nuak2, Panx1, Plcxd2, Ppp4c, Ppp4r2, Prelid2, Psmc6, Ptgs2, Pvt1,
Rhoq, Rnf152, Rtp3, Samsn1, Sap30bpos, Serpinh1, Slc15a3, Slc16a12, Slc30a7, Slc39a2, Slc71a2, Slitrk4, Snx16, Sphk1, Srpx2, Strbp, Strn, Tgfbr1, Tmem242, Tmod3, Tmx3, Trmt10a, Ube2v2, Ufm1, Unc13d,
Unc5a, Vill, Zbtb16, Zdhhc20, Zfp30, Zfp354a, Zfp758, Zfp874a, Zfp942, Zfp943, Zfp979, Zfp994, Zswim6, Zup1, Zzz3
